# CPC004 HCC515 24H-nafronyl oxalate-10.0

Organism: Homo sapiens
Source: Enrichr library LINCS L1000 Chem Pert
Set type: genes differentially expressed after treatment with a drug or compound
Resource: https://clue.io/

Up-regulated or higher (63):
- TRPM3 (transient receptor potential cation channel subfamily M member 3)
- BLOC1S1 (biogenesis of lysosomal organelles complex 1 subunit 1)
- FOSL1 (FOS like 1, AP-1 transcription factor subunit)
- CNMD (chondromodulin)
- ATOSB (atos homolog B)
- BTBD2 (BTB domain containing 2)
- COL4A6 (collagen type IV alpha 6 chain)
- RNH1 (ribonuclease/angiogenin inhibitor 1)
- C14orf93 (chromosome 14 open reading frame 93)
- MACROH2A1 (macroH2A.1 histone)
- CTRB2 (chymotrypsinogen B2)
- CCL18 (C-C motif chemokine ligand 18)
- CNTN2 (contactin 2)
- GNB1L (G protein subunit beta 1 like)
- DPM3 (dolichyl-phosphate mannosyltransferase subunit 3, regulatory)
- PCLAF (PCNA clamp associated factor)
- ARFIP1 (ARF interacting protein 1)
- HESX1 (HESX homeobox 1)
- DNAJA2 (DnaJ heat shock protein family (Hsp40) member A2)
- CARHSP1 (calcium regulated heat stable protein 1)
- EPB41L3 (erythrocyte membrane protein band 4.1 like 3)
- COPZ2 (coat protein complex I subunit zeta 2)
- CYTH1 (cytohesin 1)
- ABHD2 (abhydrolase domain containing 2, acylglycerol lipase)
- OR10J1 (olfactory receptor family 10 subfamily J member 1)
- ADRA1A (adrenoceptor alpha 1A)
- ADCY9 (adenylate cyclase 9)
- SHTN1 (shootin 1)
- FGF14 (fibroblast growth factor 14)
- MYDGF (myeloid derived growth factor)
- APEH (acylaminoacyl-peptide hydrolase)
- GNL3L (G protein nucleolar 3 like)
- CEP83 (centrosomal protein 83)
- FRZB (frizzled related protein)
- NUBP2 (NUBP iron-sulfur cluster assembly factor 2, cytosolic)
- PPP2R5D (protein phosphatase 2 regulatory subunit B'delta)
- APOE (apolipoprotein E)
- AGO2 (argonaute RISC catalytic component 2)
- ETF1 (eukaryotic translation termination factor 1)
- GLP2R (glucagon like peptide 2 receptor)
- ADRA2A (adrenoceptor alpha 2A)
- EHD1 (EH domain containing 1)
- TRIM13 (tripartite motif containing 13)
- EHD2 (EH domain containing 2)
- ATP6V0E1 (ATPase H+ transporting V0 subunit e1)
- ARID5B (AT-rich interaction domain 5B)
- LGI1 (leucine rich glioma inactivated 1)
- WIPF2 (WAS/WASL interacting protein family member 2)
- MAPKBP1 (mitogen-activated protein kinase binding protein 1)
- EPS15 (epidermal growth factor receptor pathway substrate 15)
- H2AX (H2A.X variant histone)
- NCK2 (NCK adaptor protein 2)
- ELAVL4 (ELAV like RNA binding protein 4)
- ALPG (alkaline phosphatase, germ cell)
- ATXN10 (ataxin 10)
- SMNDC1 (survival motor neuron domain containing 1)
- RAP1GAP (RAP1 GTPase activating protein)
- BTF3P11 (basic transcription factor 3 pseudogene 11)
- GINS2 (GINS complex subunit 2)
- IL16 (interleukin 16)
- CENPM (centromere protein M)
- CLSTN3 (calsyntenin 3)
- ASGR2 (asialoglycoprotein receptor 2)

Down-regulated or lower (97):
- ABHD6 (abhydrolase domain containing 6, acylglycerol lipase)
- ACTB (actin beta)
- ADARB1 (adenosine deaminase RNA specific B1)
- ADGRL4 (adhesion G protein-coupled receptor L4)
- ALDH3A1 (aldehyde dehydrogenase 3 family member A1)
- ALDH3A2 (aldehyde dehydrogenase 3 family member A2)
- ALG12 (ALG12 alpha-1,6-mannosyltransferase)
- AMD1 (adenosylmethionine decarboxylase 1)
- AQP1 (aquaporin 1 (Colton blood group))
- ARHGAP25 (Rho GTPase activating protein 25)
- ARHGDIB (Rho GDP dissociation inhibitor beta)
- ARID4B (AT-rich interaction domain 4B)
- ASAP3 (ArfGAP with SH3 domain, ankyrin repeat and PH domain 3)
- ASF1A (anti-silencing function 1A histone chaperone)
- ATN1 (atrophin 1)
- ATP2B3 (ATPase plasma membrane Ca2+ transporting 3)
- ATP5MJ (ATP synthase membrane subunit j)
- ATP9A (ATPase phospholipid transporting 9A)
- BAD (BCL2 associated agonist of cell death)
- BCLAF1 (BCL2 associated transcription factor 1)
- BICD2 (BICD cargo adaptor 2)
- BRD3OS (BRD3 opposite strand)
- CAD (carbamoyl-phosphate synthetase 2, aspartate transcarbamylase, and dihydroorotase)
- CALU (calumenin)
- CARMIL1 (capping protein regulator and myosin 1 linker 1)
- CCHCR1 (coiled-coil alpha-helical rod protein 1)
- CCL17 (C-C motif chemokine ligand 17)
- CCR9 (C-C motif chemokine receptor 9)
- CD33 (CD33 molecule)
- CD7 (CD7 molecule)
- CDV3 (CDV3 homolog)
- CES3 (carboxylesterase 3)
- CHRNA4 (cholinergic receptor nicotinic alpha 4 subunit)
- CLINT1 (clathrin interactor 1)
- CLOCK (clock circadian regulator)
- COCH (cochlin)
- COL10A1 (collagen type X alpha 1 chain)
- COL11A1 (collagen type XI alpha 1 chain)
- COL16A1 (collagen type XVI alpha 1 chain)
- COMMD8 (COMM domain containing 8)
- CPNE6 (copine 6)
- CREB1 (cAMP responsive element binding protein 1)
- CREM (cAMP responsive element modulator)
- DAXX (death domain associated protein)
- DGKD (diacylglycerol kinase delta)
- DICER1 (dicer 1, ribonuclease III)
- DKC1 (dyskerin pseudouridine synthase 1)
- DPT (dermatopontin)
- EHD3 (EH domain containing 3)
- EXT2 (exostosin glycosyltransferase 2)
- FAM149B1 (family with sequence similarity 149 member B1)
- FBRS (fibrosin)
- FOLH1 (folate hydrolase 1)
- FUBP1 (far upstream element binding protein 1)
- FZD1 (frizzled class receptor 1)
- FZD9 (frizzled class receptor 9)
- GABRG2 (gamma-aminobutyric acid type A receptor subunit gamma2)
- GAPDH (glyceraldehyde-3-phosphate dehydrogenase)
- GPATCH3 (G-patch domain containing 3)
- GPRASP3 (G protein-coupled receptor associated sorting protein family member 3)
- GRK3 (G protein-coupled receptor kinase 3)
- GYG2 (glycogenin 2)
- H2BC8 (H2B clustered histone 8)
- HAX1 (HCLS1 associated protein X-1)
- HDGFL3 (HDGF like 3)
- HFE (homeostatic iron regulator)
- IL22RA1 (interleukin 22 receptor subunit alpha 1)
- IMPDH1 (inosine monophosphate dehydrogenase 1)
- INHBE (inhibin subunit beta E)
- ITGB5 (integrin subunit beta 5)
- KAZALD1 (Kazal type serine peptidase inhibitor domain 1)
- LAGE3 (L antigen family member 3)
- LINC00574 (long independently transcribed non-coding RNA 574)
- LSR (lipolysis stimulated lipoprotein receptor)
- LYRM1 (LYR motif containing 1)
- MARS1 (methionyl-tRNA synthetase 1)
- MELK (maternal embryonic leucine zipper kinase)
- MVB12B (multivesicular body subunit 12B)
- NPFF (neuropeptide FF-amide peptide precursor)
- NPR2 (natriuretic peptide receptor 2)
- NRIP3 (nuclear receptor interacting protein 3)
- PIGB (phosphatidylinositol glycan anchor biosynthesis class B)
- PMS2P5 (PMS1 homolog 2, mismatch repair system component pseudogene 5)
- PROS1 (protein S)
- PSD4 (pleckstrin and Sec7 domain containing 4)
- PTPN21 (protein tyrosine phosphatase non-receptor type 21)
- PTPRF (protein tyrosine phosphatase receptor type F)
- PUF60 (poly(U) binding splicing factor 60)
- SH3BP5 (SH3 domain binding protein 5)
- TCERG1 (transcription elongation regulator 1)
- TFAP2A (transcription factor AP-2 alpha)
- ULK2 (unc-51 like autophagy activating kinase 2)
- XBP1 (X-box binding protein 1)
- ZNF79 (zinc finger protein 79)
- ZNHIT2 (zinc finger HIT-type containing 2)
- ZNHIT3 (zinc finger HIT-type containing 3)
- ZNHIT6 (zinc finger HIT-type containing 6)
